CPC006 MDST8 6H-auranofin-10.0
Homo sapiens, Enrichr library LINCS L1000 Chem Pert

Set type: genes differentially expressed after treatment with a drug or compound
Resource: https://clue.io/

Up-regulated or higher (103):
- AASS (aminoadipate-semialdehyde synthase)
- ADH5 (alcohol dehydrogenase 5 (class III), chi polypeptide)
- AKIRIN2-AS1
- ALDH1A3 (aldehyde dehydrogenase 1 family member A3)
- AOPEP (aminopeptidase O (putative))
- AP1M2 (adaptor related protein complex 1 subunit mu 2)
- ARFRP1 (ARF related protein 1)
- ARHGAP12 (Rho GTPase activating protein 12)
- ARHGAP19 (Rho GTPase activating protein 19)
- ARHGAP22 (Rho GTPase activating protein 22)
- ARHGAP33 (Rho GTPase activating protein 33)
- ARHGAP35 (Rho GTPase activating protein 35)
- ARHGEF6 (Rac/Cdc42 guanine nucleotide exchange factor 6)
- ASMTL-AS1 (ASMTL antisense RNA 1)
- ASPN (asporin)
- ATP2A3 (ATPase sarcoplasmic/endoplasmic reticulum Ca2+ transporting 3)
- ATP6V0A1 (ATPase H+ transporting V0 subunit a1)
- AURKA (aurora kinase A)
- BBX (BBX high mobility group box domain containing)
- BET1 (Bet1 golgi vesicular membrane trafficking protein)
- BSPRY (B-box and SPRY domain containing)
- BTBD7 (BTB domain containing 7)
- BTD (biotinidase)
- C11orf71 (chromosome 11 open reading frame 71)
- C5 (complement C5)
- CACTIN (cactin, spliceosome C complex subunit)
- CASP6 (caspase 6)
- CCDC144A (coiled-coil domain containing 144A)
- CCDC59 (coiled-coil domain containing 59)
- CCL17 (C-C motif chemokine ligand 17)
- CD44 (CD44 molecule (IN blood group))
- CD68 (CD68 molecule)
- CD84 (CD84 molecule)
- CDC25B (cell division cycle 25B)
- CDC45 (cell division cycle 45)
- CEP104 (centrosomal protein 104)
- CEP57 (centrosomal protein 57)
- CILP (cartilage intermediate layer protein)
- DEFB1 (defensin beta 1)
- DICER1 (dicer 1, ribonuclease III)
- DLGAP2 (DLG associated protein 2)
- EDA (ectodysplasin A)
- ELF5 (E74 like ETS transcription factor 5)
- EN1 (engrailed homeobox 1)
- ESR1 (estrogen receptor 1)
- FAM149B1 (family with sequence similarity 149 member B1)
- FBXO9 (F-box protein 9)
- FKBP1A (FKBP prolyl isomerase 1A)
- FN1 (fibronectin 1)
- GATA3 (GATA binding protein 3)
- GOLGA2 (golgin A2)
- GPRASP3 (G protein-coupled receptor associated sorting protein family member 3)
- GRID2 (glutamate ionotropic receptor delta type subunit 2)
- GRM4 (glutamate metabotropic receptor 4)
- GUCY1B1 (guanylate cyclase 1 soluble subunit beta 1)
- GYG2 (glycogenin 2)
- HEMK1 (HemK methyltransferase 1, mitochondrial release factors N(5)-glutamine)
- HNF4G (hepatocyte nuclear factor 4 gamma)
- HSP90B1 (heat shock protein 90 beta family member 1)
- HSPH1 (heat shock protein family H (Hsp110) member 1)
- IGHM (immunoglobulin heavy constant mu)
- INF2 (inverted formin 2)
- ING1 (inhibitor of growth family member 1)
- INVS (inversin)
- ISG20 (interferon stimulated exonuclease gene 20)
- JPT2 (Jupiter microtubule associated homolog 2)
- KLHL21 (kelch like family member 21)
- LAP3 (leucine aminopeptidase 3)
- ME2 (malic enzyme 2)
- MVP (major vault protein)
- MYLK (myosin light chain kinase)
- NOS3 (nitric oxide synthase 3)
- NPEPL1 (aminopeptidase like 1)
- NPTN (neuroplastin)
- NREP (neuronal regeneration related protein)
- NRL (neural retina leucine zipper)
- P4HA2 (prolyl 4-hydroxylase subunit alpha 2)
- PCM1 (pericentriolar material 1)
- PHGDH (phosphoglycerate dehydrogenase)
- PLS1 (plastin 1)
- PRCP (prolylcarboxypeptidase)
- PRKCI (protein kinase C iota)
- PRPF18 (pre-mRNA processing factor 18)
- PTK2B (protein tyrosine kinase 2 beta)
- PTMA (prothymosin alpha)
- RAD50 (RAD50 double strand break repair protein)
- REEP4 (receptor accessory protein 4)
- RHOV (ras homolog family member V)
- RNF34 (ring finger protein 34)
- SLC27A3 (solute carrier family 27 member 3)
- SPICE1 (spindle and centriole associated protein 1)
- UBE2C (ubiquitin conjugating enzyme E2 C)
- VIPAS39 (VPS33B interacting protein, apical-basolateral polarity regulator, spe-39 homolog)
- XK (X-linked Kx blood group antigen, Kell and VPS13A binding protein)
- ZNF586 (zinc finger protein 586)
- ZNF821 (zinc finger protein 821)
- ZSCAN5A (zinc finger and SCAN domain containing 5A)
- ZSWIM1 (zinc finger SWIM-type containing 1)
- ZW10 (zw10 kinetochore protein)
- ZWILCH (zwilch kinetochore protein)
- ZWINT (ZW10 interacting kinetochore protein)
- ZXDB (zinc finger X-linked duplicated B)
- ZXDC (ZXD family zinc finger C)

Down-regulated or lower (53):
ACKR4, ADK, ARID5B, ASGR2, BAHCC1, BBIP1, BCAR3, BLMH, CASQ2, CCDC33, CCDC40, CD3E, CLN3, CNOT4, COPE, CORO1A, CRY2, CTTN, CXCR5, DCP1A, DDAH1, DDR2, DMTF1, DNPH1, DPY19L2P2,
DSP, DYRK1B, ETF1, GGA2, GMFB, GNAT1, GNPDA1, GUF1, HNRNPL, HRH3, IDH3G, IL16, IL6ST, KLHL35, L1CAM, LMX1B, NPR2, NR2E3, NUP188, OXA1L, PDE4DIP, PPFIBP2, PPIA, PPP1R17, PPP2R5D,
PVR, STAT5B, ZNF839
